Set: CPC018 PHH 24H-cccp-10.0
Species: Homo sapiens
Database: Enrichr library LINCS L1000 Chem Pert
Set type: genes differentially expressed after treatment with a drug or compound
Resource: https://clue.io/

Up-regulated or higher (23):
- AHCYL2 (adenosylhomocysteinase like 2)
- AP3D1 (adaptor related protein complex 3 subunit delta 1)
- APBB2 (amyloid beta precursor protein binding family B member 2)
- ARID1A (AT-rich interaction domain 1A)
- BCR (BCR activator of RhoGEF and GTPase)
- EBNA1BP2 (EBNA1 binding protein 2)
- EDN1 (endothelin 1)
- EIF3M (eukaryotic translation initiation factor 3 subunit M)
- FGA (fibrinogen alpha chain)
- GABRP (gamma-aminobutyric acid type A receptor subunit pi)
- GREM2 (gremlin 2, DAN family BMP antagonist)
- IL6ST (interleukin 6 cytokine family signal transducer)
- ITSN1 (intersectin 1)
- LDB3 (LIM domain binding 3)
- MBNL1 (muscleblind like splicing regulator 1)
- MELK (maternal embryonic leucine zipper kinase)
- PLCE1 (phospholipase C epsilon 1)
- SASH3 (SAM and SH3 domain containing 3)
- TANK (TRAF family member associated NFKB activator)
- TCERG1 (transcription elongation regulator 1)
- TM6SF1 (transmembrane 6 superfamily member 1)
- VCL (vinculin)
- ZNF586 (zinc finger protein 586)

Down-regulated or lower (92):
- KIR3DX1 (killer cell immunoglobulin like receptor, three Ig domains X1 (pseudogene))
- RASGRP2 (RAS guanyl releasing protein 2)
- CRISP1 (cysteine rich secretory protein 1)
- HLF (HLF transcription factor, PAR bZIP family member)
- METTL4 (methyltransferase 4, N6-adenosine)
- SOCS2 (suppressor of cytokine signaling 2)
- PLXNB2 (plexin B2)
- ATP6V1E1 (ATPase H+ transporting V1 subunit E1)
- CASP2 (caspase 2)
- LRRC41 (leucine rich repeat containing 41)
- ATP2B3 (ATPase plasma membrane Ca2+ transporting 3)
- CD58 (CD58 molecule)
- CRB1 (crumbs cell polarity complex component 1)
- ATP2A2 (ATPase sarcoplasmic/endoplasmic reticulum Ca2+ transporting 2)
- KRT4 (keratin 4)
- CASKIN2 (CASK interacting protein 2)
- PSMD2 (proteasome 26S subunit ubiquitin receptor, non-ATPase 2)
- CSTF1 (cleavage stimulation factor subunit 1)
- EP300 (EP300 lysine acetyltransferase)
- KPNA3 (karyopherin subunit alpha 3)
- NAXD (NAD(P)HX dehydratase)
- SCRN1 (secernin 1)
- FKBP14 (FKBP prolyl isomerase 14)
- LIMS1 (LIM zinc finger domain containing 1)
- CHL1 (cell adhesion molecule L1 like)
- TENT4A (terminal nucleotidyltransferase 4A)
- CDC14B (cell division cycle 14B)
- ENPP1 (ectonucleotide pyrophosphatase/phosphodiesterase 1)
- KIF17 (kinesin family member 17)
- PPP1R14B (protein phosphatase 1 regulatory inhibitor subunit 14B)
- CDK1 (cyclin dependent kinase 1)
- MAP2K2 (mitogen-activated protein kinase kinase 2)
- HLTF (helicase like transcription factor)
- BCL2A1 (BCL2 related protein A1)
- BRAP (BRCA1 associated protein)
- GFAP (glial fibrillary acidic protein)
- PHKB (phosphorylase kinase regulatory subunit beta)
- USP14 (ubiquitin specific peptidase 14)
- ATOSB (atos homolog B)
- DNASE2 (deoxyribonuclease 2, lysosomal)
- DAP (death associated protein)
- GPR65 (G protein-coupled receptor 65)
- FAM184A (family with sequence similarity 184 member A)
- ZDHHC6 (zDHHC palmitoyltransferase 6)
- TMEM267 (transmembrane protein 267)
- RRN3 (RNA polymerase I transcription factor RRN3)
- HFE (homeostatic iron regulator)
- CA12 (carbonic anhydrase 12)
- AGER (advanced glycosylation end-product specific receptor)
- COMT (catechol-O-methyltransferase)
- GNG5 (G protein subunit gamma 5)
- FLAD1 (flavin adenine dinucleotide synthetase 1)
- ARTN (artemin)
- NOC2L (NOC2 like nucleolar associated transcriptional repressor)
- JPT2 (Jupiter microtubule associated homolog 2)
- MISP (mitotic spindle positioning)
- LAIR1 (leukocyte associated immunoglobulin like receptor 1)
- IL17RC (interleukin 17 receptor C)
- TBP (TATA-box binding protein)
- NFIL3 (nuclear factor, interleukin 3 regulated)
- LOC100170939
- B3GNT3 (UDP-GlcNAc:betaGal beta-1,3-N-acetylglucosaminyltransferase 3)
- KCNG1 (potassium voltage-gated channel modifier subfamily G member 1)
- GM2A (ganglioside GM2 activator)
- LDLR (low density lipoprotein receptor)
- GRK6 (G protein-coupled receptor kinase 6)
- ARHGAP28 (Rho GTPase activating protein 28)
- KCND3 (potassium voltage-gated channel subfamily D member 3)
- ATP5ME (ATP synthase membrane subunit e)
- CD81 (CD81 molecule)
- DRD1 (dopamine receptor D1)
- PLS1 (plastin 1)
- BNC2 (basonuclin zinc finger protein 2)
- ATP6V0A2 (ATPase H+ transporting V0 subunit a2)
- LOC644450
- MSH6 (mutS homolog 6)
- ARHGAP26 (Rho GTPase activating protein 26)
- EXT2 (exostosin glycosyltransferase 2)
- ANKRD12 (ankyrin repeat domain 12)
- XK (X-linked Kx blood group antigen, Kell and VPS13A binding protein)
- TGFB1 (transforming growth factor beta 1)
- EYA2 (EYA transcriptional coactivator and phosphatase 2)
- LRRFIP2 (LRR binding FLII interacting protein 2)
- ITPR2 (inositol 1,4,5-trisphosphate receptor type 2)
- CACNB1 (calcium voltage-gated channel auxiliary subunit beta 1)
- GBE1 (1,4-alpha-glucan branching enzyme 1)
- ZSWIM8 (zinc finger SWIM-type containing 8)
- ZSCAN32 (zinc finger and SCAN domain containing 32)
- RPAP1 (RNA polymerase II associated protein 1)
- CLN3 (CLN3 lysosomal/endosomal transmembrane protein, battenin)
- ERGIC3 (ERGIC and golgi 3)
- ADSS2 (adenylosuccinate synthase 2)
